# GPR56 knockdown 96h HCC515

Organism: Homo sapiens
Source: Enrichr library L1000 Kinase and GPCR Perturbations
Set type: genes differentially expressed after knockdown, knockout, mutation or overexpression of the named gene
Resource: https://clue.io/

Up-regulated or higher (300):
ANKMY1, PTCRA, MYO5A, LIMK1, CPVL, TCF15, CNKSR2, PQBP1, PHF24, NR3C1, LOC729164, SNX29P2, CLEC4M, MMRN1, IL17A, GCM1, CRYBB3, ZNF335, TLE6, FEM1C, FAM182A, RHEB, PKNOX1, HNF4G, FKBP14,
DUSP3, CD28, GUCY2C, NPHS1, NEU2, OR7E24, H4C8, KAT6A, ZNF362, PGRMC1, PRKCG, SETD1A, BORCS8, TDRD3, DNAJA3, SLC2A4, FKBP6, TPP1, NRF1, MGAT3, RPS2P45, GADD45A, PTPN12, BMP3, ATXN7L1,
HAAO, ATP6AP2, WDR59, N4BP2L1, EIF3F, PLSCR3, HSD17B14, EEA1, SELP, SLC6A5, AGR2, RPA4, CFAP410, CASP4, FAM182B, ERBB3, AGFG2, NTRK2, AKIRIN2-AS1, ADCYAP1R1, FAM204A, AGAP2, KRT35, PRSS23, RBM4B,
TDRKH, HGC6.3, IL23A, GNAT1, PCDHGA10, SLC41A3, APOL2, MINDY2, DKFZP434A062, FRK, ALG13, SOX15, RGS12, TIMM8A, PRKAG2, AVL9, KCNQ1DN, SMAD5, HS3ST3B1, ZSWIM1, STAM2, DKKL1, TSC2, CTDSPL, LFNG,
HIC1, ATXN3, H4C4, KCND3, ADRA2C, CLOCK, MTUS2, GNPDA1, SPTLC3, FLJ11710, ZNF143, DYM, CADPS, FASLG, H4C5, LINC00328, PCSK6, IL2, NUDT7, IL22, ELK1, NPC1, PPFIA2, MPPED1, ENOX2,
KCNC2, SLC24A1, LINC00115, PDIA2, HOXC6, CFAP74, PIWIL1, RTEL1, USP12, MAPK4, XIAP, APBA1, C2CD2L, APC, HOXA4, TIAM1, NDUFB7, FTSJ1, SLC1A6, MRPL24, PIP4K2A, TMC7, SLC49A3, FOXO3, PDE3A,
GATA2, CPNE6, RRP8, AP4E1, CT62, LRCH4, ACVR1B, PPIP5K2, IGF2-AS, C2orf42, KRT19P2, SCRN3, ZNF174, HOXC10, XYLB, TRAPPC10, APBB1, LRRC75B, ANGEL1, CPLX2, NR1I2, LINC02249, PMS2P3, GHR, SIK2,
S1PR2, ACBD4, QKI, PCDHGA11, RPL36A, LOC399904, KIDINS220, ZBTB40, CDH20, EXOC6B, SLCO1A2, H2AC14, LOC644450, CCR1, KIF24, PRO2012, PCDH1, WT1-AS, NDUFAF5, ZNF3, H2AC15, MAFB, SLC36A1, DOCK6, SUV39H1,
ZNF267, FABP2, ARPIN, GGTLC2, CCDC40, VIPR2, SLCO5A1, SSTR1, H2BC3, SLC16A8, ADARB1, ANKRD12, GPR25, ARHGAP26, PICALM, DNASE2B, IKZF4, LILRB5, PLEKHH3, VPS13C, OR3A3, IRF5, CACNA1B, NUDT2, NPHP1,
ABCC9, HTR2A, FAM186A, RGS6, NAGLU, TOB2, LINC01565, DOCK9, FOXO4, PDS5B, RABGAP1L, FAM174B, CHRD, RPL32, GRIA3, MNMIP1, CCNK, L3MBTL1, SNHG3, C14orf93, GABARAPL3, CELF3, SNX1, LIMD1, BRWD1,
SCN2B, RPL19, PML, PIN4, ZNF205-AS1, SIRT4, GLA, DDN, PCDHA5, H2BC13, VPS50, DET1, GAN, CPSF6, ADGRD2, DPY19L1P1, BST1, GPATCH4, NAPG, PCDHA10, SOCS7, CYTH3, TP53TG5, BEST1, GP6,
SEMA6C, SLC25A16, WRNIP1, ASIC4, CEP76, BAIAP2L2, WSCD2, CCDC71, CR1, KAT2A, QPCTL, RASAL2, ZNF385D, DELE1, RPS3A, DGCR5, IGFALS, OR7A17, GALR2, ZNF276, C14ORF56, NRP1, PPAN, MAF, PSD

Down-regulated or lower (300):
ACRV1 ACTG1 ADAM19 ADAM5 ADAMTS8 ADGRE3 ADGRG1 ADORA1 ADRA1A ADRB1 ALAS1 ALDOAP2 ALX3 ANAPC2 ANGPT4 APAF1 ARHGAP1 ASB6 ASIC3 ATG10 ATG13 ATP2B3 ATP2C1 ATP6V1D AUNIP
AURKC AZGP1P1 BAK1 BEGAIN BRCA1 BTBD18 BTG4 BTRC BZW2 C22orf31 C3orf36 CACNB1 CACNG5 CATSPERZ CCDC33 CCHCR1 CDC45 CDC6 CDH4 CDKL5 CEP43 CFAP46 CHAF1A CHAT CHRM5
CHRNA10 CHRNA4 CHRND CNGB3 COPS7B COQ4 CPE CPT2 CRHR2 CRKL CRYBA4 CYLC1 CYLC2 CYP2A7P1 CYSLTR2 DDX25 DDX47 DELEC1 DGCR8 DLX6 DMC1 DNAH2 DRC3 EDRF1 EFCAB6
ENTREP2 ERCC3 ERCC8 EXO1 EXOSC2 FETUB FGF23 FOXE3 FRMD8 FRS3 FSHR FSTL4 GAL3ST4 GAMT GDNF GIPR GJA8 GJA9 GJD2 GLE1 GNAS GOLGA2P5 GPATCH2 GPR135 GPR50
GRIP1 GRM8 GTF2A2 HADH HAUS5 HJURP HLA-DOA HNF4A HNRNPUL1 HRH2 HTR3B IFNA21 IFNA5 INTS7 IRF3 IVD KCNB2 KDM4D KIF2C KIR2DL1 KLHL22 KRT33B KRT37 KRT83 LINC00588
LMAN1L LMAN2 LOC100130331 LOC100131510 LOC100287483 LOC100507164 LOC257152 LOC57399 LPAL2 LTB4R LY6G6E LYZL6 MAPK11 MASP1 MC2R MCF2 MCM2 MCPH1 MED16 MED25 MOS MRAS MRPL13 MRPL20 MT4
MTMR10 MTMR8 MTNR1A MTOR MYH15 MYNN MYO15A MYO7A NAALADL1 NAG18 NASP NCBP1 NEUROD4 NEUROD6 NLRP1 NOCT NOX3 NPTX2 NPY6RP NR6A1 NUP155 NUSAP1 OPRM1 OR2H1 OR52A1
PARN PBOV1 PBX2 PCDHA2 PCDHB17P PDE12 PDE7B PEG10 PFN1 PHF2 PHTF1 PIDD1 PLEKHA5 POLD3 POM121L2 POM121L9P POP4 PPP2R5D PRAMEF10 PRAMEF11 PRPS1L1 PRR3 PRR34 PRUNE1 PSG11
PSIP1 PSMB1 PSMC1 PSMD2 PSMD5 PYGO1 PYHIN1 RAD51 RAD54L RANBP1 RBMXL2 RBMY2FP RCVRN RDH8 RECQL4 RFC1 RFC4 RFWD3 RGR RGSL1 RHBDD3 RIBC2 RNF8 RPS15 SAFB2
SARS1 SCCPDH SCGB2A1 SCN10A SCN5A SCNN1G SDF2 SIX3 SLC12A4 SLC22A14 SLC25A28 SLC28A1 SLC2A11 SLC5A4 SLC6A2 SMC2 SMG6 SMG7-AS1 SNW1 SNX7 SPAG8 SPATA31C2 SPR SRF ST8SIA5
STARD7 STK38 SUMO1 SUPT5H SUPV3L1 TAAR3P TACR2 TBC1D22B TCOF1 TEX13A TEX13B TEX28 TFDP3 TIMCC TIMM17A TMEM94 TNFRSF21 TNKS TNP2 TOP3A TOP3B TOPBP1 TRAPPC12 TRAPPC9 TRAV8-3
TRGV5 TRIB3 TRPC2 TSSK2 TUB TUBA1B TUBA1C TYMS UBAP2L UBE2L3 UBQLN3 UBTD1 UNG VIM WNT8B YY2 ZFTRAF1 ZNF221 ZNF280B ZNF391 ZNF550 ZNF614 ZNF821 ZNF839 ZWINT
